Organism: Homo sapiens
Source: Enrichr library LINCS L1000 Chem Pert
Set type: genes differentially expressed after treatment with a drug or compound
Resource: https://clue.io/

Up-regulated or higher (173):
TRA2A, LY96, WASHC4, OXA1L, CD59, PMEL, HLA-DQA1, ABCA1, TSPAN12, CALCOCO1, MUC1, AKAP13, CCDC28A, MTMR11, CD55, PLAAT4, IFI16, CTSA, COL3A1, ENPP2, LY75, H1-2, INPP4B, ERBB4, DKFZP586I1420,
LBH, VTCN1, PDZK1IP1, MT1HL1, H2BC5, AZGP1, RSRP1, MT1F, AUH, VCAN, NBR1, INSR, SCGB2A2, H2AC6, KLHDC2, TFPI, NOS3, PALMD, KCTD12, UBL3, SCGB1D2, VPS41, KDR, CCPG1, KLF9,
N4BP2L1, TMEM140, PLCB1, ADD3, MAP1LC3B, MT1H, EPAS1, ERBB3, ANKRD36B, EFNA1, DECR1, ZNF91, TRAK2, RTN2, FXYD2, PROM1, TNFSF10, GALC, RB1CC1, ATG14, SRPX, DNAJC12, PRSS8, CCNG2, MET,
ST6GAL1, PLEKHA5, HSD17B11, RRAGD, TXNIP, DHRS3, POSTN, SLC44A4, SELENOP, HTR2B, SMPDL3A, TNS3, FMO5, SCGB2A1, KLHL24, ARMCX6, ELF3, VPS13C, GLUL, ABCG1, CFB, HBP1, QPCT, MAN2A1, DUSP22,
COL6A3, CYTH1, NFIB, ARMCX1, TMT1A, LGALS8, PPFIBP2, USP3, BAZ2B, RALGDS, TSC22D3, VAT1, CLEC2B, WDTC1, GADD45B, KDM5A, GRAMD1C, MYLIP, PDGFD, DEPP1, GULP1, DPP4, SH3BGRL, YPEL5, IGL,
PLCL1, TMC5, IGFBP3, SNHG32, ANKRD10, BACE2, MT1G, RBM47, FAXDC2, HEY1, SOS2, VWA5A, PGGHG, HECA, CPD, PIK3IP1, FOXO4, TNS1, IGF2BP3, SGK1, AAMDC, MVP, VNN1, PILRB, MYO1D,
GPR137B, NEU1, KDM3A, CP, SOX4, STAT6, MXI1, BTG1, SECISBP2L, MARCHF8, SCNN1A, ABHD4, BHLHE41, CDC50B, RGS5, CAST, TPP1, IL6R, SORL1, WIPI1, LXN, CXCL12, NR3C1

Down-regulated or lower (109):
CTPS1, NPR3, MRTO4, NOP56, XIST, CCND1, EEF1A2, LAPTM4B, SERPINB5, TMEM109, PGC, SORD, TK1, LSM4, SUV39H1, ATP1B1, MCM4, COTL1, PRKDC, MYBL1, SLPI, EIF1AX, CDC6, DTL, CSE1L,
PAICS, MCM6, LCP1, PPIF, MCM3, GLDC, PHLDA2, TYMS, PGM1, MRPL20, PGK1, CLIC3, FASN, HPRT1, HSPD1, MMP12, CDK4, NME1, C1QBP, EBP, FOSL1, YWHAE, TIPIN, MYBL2, MOCOS,
NOLC1, AMD1, TUBB4B, ENO1, PPARG, GINS1, CYB561, RFC4, PPP3CA, TUBB, BMP7, CKLF, F3, HSPA8, MRPL12, TUBB3, TRIP13, TPM1, PLA2G2A, AK4, SRM, PA2G4, NTRK2, ADGRG2, KRT6B,
PSMG1, PIK3C2B, IGFBP2, SKP2, MKNK1, S100A2, PUS7, GINS2, SPRR1A, RRM2, PYCR1, LRP8, STRA13, DKC1, ID1, PNP, SFN, NOC3L, GAL, ABLIM1, RFC5, LRRC59, GSTM3, CDC25A, FEN1,
RANBP1, MICAL2, NPM1, CAVIN1, PMP22, AKR1B10, P4HB, MCM10, SDF2L1

Set: LJP006 BT20 24H-GSK-2126458-1.11
